CPC014 PC3 24H-bl-081-10.0
Homo sapiens, Enrichr library LINCS L1000 Chem Pert

Set type: genes differentially expressed after treatment with a drug or compound
Resource: https://clue.io/

Up-regulated or higher (15):
BICD2, BMP3, CAD, CTAGE11P, EHD2, IDH3B, IGFALS, ISL1, KDM4A, NALF2, PBX1, PDE4DIP, PHC1, PMEPA1, TAPBPL

Down-regulated or lower (14):
- ARHGAP25 (Rho GTPase activating protein 25)
- CDKN1A (cyclin dependent kinase inhibitor 1A)
- CLN5 (CLN5 lysosomal BMP synthase)
- ACKR4 (atypical chemokine receptor 4)
- AAK1 (AP2 associated kinase 1)
- ELAVL1 (ELAV like RNA binding protein 1)
- ARID1A (AT-rich interaction domain 1A)
- BAIAP2 (BAR/IMD domain containing adaptor protein 2)
- GSDME (gasdermin E)
- TRIB1 (tribbles pseudokinase 1)
- ZMIZ1 (zinc finger MIZ-type containing 1)
- BLMH (bleomycin hydrolase)
- KAZN (kazrin, periplakin interacting protein)
- CALM3 (calmodulin 3)
